Gene list: Src overexpression mouse GSE37428 sample 2014
Species: Mus musculus
Database: Enrichr library Gene Perturbations from GEO
Study: GSE37428
Set type: genes differentially expressed after knockdown, knockout, mutation or overexpression of the named gene
Resource: http://www.ncbi.nlm.nih.gov/geo/

Up-regulated or higher (190):
2010204K13Rik 2610034B04Rik 6430706D22Rik Ackr3 Ada Adgrl3 Aldh3a1 Ankrd22 Apobr Atad2 Atad5 Brip1 C1s1 C1s2 Cadm1 Cav2 Cbr2 Ccdc3 Ccl2 Cd34 Cd80 Cdc45 Cenpk Ces2f Ces2g
Cfap69 Chl1 Chrna3 Chst11 Ckap2l Ckmt1 Clca2 Cmss1 Col8a1 Cpa4 Cpne2 Csta1 Cwh43 Cxcl1 Cxcl5 D16Ertd472e D17H6S56E-5 Dab2 Dctd Dmkn Dpy19l1 Dscc1 E2f8 Eeig1 Egln3
Eid1 Elovl4 Elovl6 Enpp1 Ercc6l Erlin1 Exo1 Fas Fat2 Fbln2 Fbxo5 Fen1 Fjx1 Foxg1 Gap43 Gas2l3 Gins1 Gja1 Gm11810 Gpnmb Gpx2 Gsap Gsdmd H1f5 H2bc13
H2bc7 H4c1 H4c2 H4c3 H4c4 H4c6 H4c9 Has2 Hcar2 Hells Hmga2 Hmgb2 Igfbp3 Il1a IL1F9 Il24 Il33 Incenp Kif11 Klra4 Krt5 Lncenc1 Lrr1 Lsm8 Ltf
Mcm3 Mcm4 Mcm6 Mlkl Mmp10 Mmp13 Mmp1b Mrgprb3 Mthfd1l Neil3 Nrp2 Nuf2 Or8b9 Parvb Pcdh7 Pcdhb16 Pcdhb17 Pcolce2 Pdpn Pfkp Pi15 Pltp Pola1 Porcn Prim1
Prim2 Prkar2b Prkg2 Prl2c3 Prl2c5 Prl8a9 Psat1 Ptpre Ptprz1 Rai14 Rasa3 Rnu2-10 Robo2 Rps6ka6 S100a4 S100a8 S100a9 Saa3 Samd5 Serpinb10 Sfrp1 Sh2d1b1 Slc7a11 Slitrk6 Snai2
Snord22 Snord49a Soat1 Xdh Sostdc1 Spink5 Sprr1b Sprr2d Sprr2e Sprr2f Sprr2h Ssbp2 Stfa3 Stom Stra6 Sulf1 Taf4b Tfrc Tgfbi Tipin Tmem209 Tmem45a Tmem54 Tmprss11e Tnfaip2
Tnfrsf26 Tnfsf9 Tns4 Tpst1 Trp63 Tubb3 Twist1 Ugt1a10 Umps Upp1 Uts2b Vegfc Vegfd Vsnl1 Zfpm2

Down-regulated or lower (409):
Pon3, Ccng2, Clu, Arhgap29, Itsn2, Pm20d1, Plekhh2, Ranbp17, Gpx3, Abcg2, Npn2, Pde5a, 4930486L24Rik, Decr1, 1700048O20Rik, Niban1, Krt19, Dcn, Gm3264, Mgst1, Tent5a, Ldhb, Pik3r3, Ppfibp2, Mccc1,
Plaat3, Gm3667, Slc6a14, Dcdc2a, Acp3, Egfr, Tcn2, Spp1, Serinc5, Oasl2, Trp53bp2, Ddah1, Krt15, Gatm, Rhoc, Nectin2, Ccn1, Rims2, Tmem71, Magi3, Usp53, Mir28a, Slc43a3, Hsd11b1, Mal2,
Cxcl15, Rhou, Pde3b, Gstm2, F3, Lce1h, Myo6, Cyba, Mir32, Tgtp1, Dtna, Dnajb4, Trp53inp1, Mmp12, Mme, Ngf, Ctr9, Slc16a7, Pappa, Bex1, Sesn3, Slc15a2, Cldn4, Erdr1x, Ifi44, Gm9927,
Cdc50b, Zbtb10, Ralgapa2, Tpd52, Ddx3y, Mir181b-2, Dpysl3, Igf2r, Cgn, Scnn1a, Efemp1, Sorbs2, Plxdc2, Ccl5, Cnn1, Arhgap42, Ddhd1, Prkci, Pik3cb, Smpdl3a, Chic1, Gm3002, Tnik, Creb3, Mtfr1l,
Krt4, Rgs4, Cdh10, Eif2s3y, Sdcbp2, Gm5796, Gprc5c, S100g, Ak3, Scel, Kctd9, Bhlhb9, Npr3, Slc16a4, Dsc2, Armcx3, Ptprd, Gipc2, Nedd4l, Gmfg, Sec23a, Shtn1, Npnt, Msln, Akap5,
Cpeb4, Cyp2b10, Tspan13, Lcn2, Cpq, Rgs5, Syce2, Tuft1, Krt8, Igfbp2, Prxl2b, Osbpl9, CLCA4, Cytip, Gm5458, Myh10, Gm3173, Ptbp2, Cdc42ep3, Gm3696, Il1rl2, Nedd4, Six1, Amot, Gm3373,
Nexn, Pkp2, Cdh1, Cpm, Hmbox1, Akap12, Trps1, Kdm5d, Ccdc125, Csf1, Adgrg6, Clic6, Pdgfd, Fgf13, Igsf5, BC016579, Hmgcll1, Stk17b, BC067074, Cpap, Enpp4, Itgb8, Gm10340, 2610008E11Rik, AU018091,
Il15, Lrrtm2, Vgll3, Enpp5, Ctla2b, Sh2d4a, Renbp, Abhd2, Armh4, Nppb, Myo5c, Daam1, Unc13b, Smagp, Csrp1, Ctla2a, Fn1, Tfpi, Mamdc2, Mbnl2, Arhgap28, Fzd3, Adgre5, Vav3, Mir29c,
Lpp, Prkaa2, Rarb, Ptgr2, Rragd, Spint1, Golm2, Mmp15, Lox, Cmah, Bex4, Plekhs1, Irgm1, Rassf9, Marveld2, Wnk3, Rtp4, Ppp1r9a, Ccn2, Pgm3, Vwa8, Ocln, Epb41l3, Lats2, Ivl,
Ccdc149, Hoxd10, Socs2, Gdpd3, Bspry, Psmb8, Rbp1, Dram2, Birc3, Kcnj13, Adgrg2, Tspan1, Ccdc68, Nox4, Hdx, Hsdl2, Nrp1, Cds1, Gjb2, Ndn, Crabp2, Or2y7, Suox, Ubd, Sptlc3,
Selenop, Akr1c12, Olr1, 9930111J21Rik2, Timp3, Pakap, Calr4, Bicc1, Ccdc66, Nbea, Ap5m1, Nucb2, Rbm47, Tceal1, Gcnt1, Cd55, Il1r1, Edn1, Cep70, Papss2, Fyn, Nectin3, Vcam1, Il18r1, Adgrf5,
Nupr1, Slco2a1, Erc2, Capn7, Gulp1, Hexa, Rab11fip1, Kap, Esyt1, Bgn, Mpped2, Taf9b, B930095G15Rik, Pdgfc, Dusp1, Gm4787, Rnf128, Gm2237, Eif2ak3, Slc44a3, Ano3, Gca, Spata6, Gkap1, Flnc,
Aif1l, Mgat4a, Uty, Tmsb15l, Kat2b, Tmprss2, Pmp22, Slc38a1, Cldn6, Postn, Cldn1, Hsd17b11, Pclaf, Myl9, Upk1b, Ccdc80, Prss23, Il1rl1, Gm3636, Ankrd1, Aldh1a3, Arg1, Gspt2, Sytl2, Slc4a4,
Pcbd1, Alkbh3, Zbtb20, Herc3, Mcam, Map3k7cl, Nudt11, Sting1, Atp11a, Snora31, Pdlim7, Fmo2, Farp1, Tec, Pvr, Jun, Cmbl, Ccdc25, Uggt2, Ifih1, Gm3739, Snora5c, Eif1ad6, Pfn2, Or4f47,
Krt18, Gadd45b, Gch1, Lcp1, Gm10409, Phyh, Gabrp, Serpinb9b, Ildr1, Tgm1, Gyg1, Spa17, Crip1, Gm3500, Wfdc2, Fhl1, Adgrl2, Acta2, Gm5431, Tspan6, Dusp22, Atp7a, Sprr1a, Adamts5, Adamts1, Timp1,
Lmo7, Tspan8, Sox11, Ceacam1, Slc28a3, Grb14, Tagln, Mia2, Nes, Hspb2, Zfp949, Fam111a, Mtus1, Mia, Fermt2, Cxcl13, Cldn7, Rigi, Gm3020, Nmi, Aldh1a1, Sema6a, Ptprj, Pcdh19, Zmym5,
Mir103-2, Rras, Uba5, B430203G13Rik, Ptgr1, Atp1b1, Tubb2b
